Set: ENPP1
Species: Homo sapiens
Database: Harmonizome dataset LINCS L1000 CMAP CRISPR Knockout Consensus Signatures
Description: ectonucleotide pyrophosphatase/phosphodiesterase 1. This gene is a member of the ecto-nucleotide pyrophosphatase/phosphodiesterase (ENPP) family. The encoded protein is a type II transmembrane glycoprotein comprising two identical disulfide-bonded subunits. This protein has broad specificity and cleaves a variety of substrates, including phosphodiester bonds of nucleotides and nucleotide sugars and pyrophosphate bonds of nucleotides and nucleotide sugars. This protein may function to hydrolyze nucleoside 5' triphosphates to their corresponding monophosphates and may also hydrolyze diadenosine polyphosphates. Mutations in this gene have been associated with 'idiopathic' infantile arterial calcification, ossification of the posterior longitudinal ligament of the spine (OPLL), and insulin resistance. [provided by RefSeq, Jul 2008] (NCBI Entrez Gene Database, 5167)
Link: https://ncbi.nlm.nih.gov/gene/5167
Set type: gene perturbation
Association: gene-gene associations by differential expression of gene A following perturbation of gene B
Measurement: gene expression by L1000 assay

Increased expression (248):
RPS4Y1, S100A8, EIF1AY, KDM5D, MT1G, S100A9, MT1X, S100A7, MAGEA3, MT1H, BAMBI, DDX3Y, MT1F, IFIT1, CSGALNACT1, PITX3, PI3, MT1HL1, EFEMP1, OAS2, AREG, AMIGO2, MT1E, HERC5, MAL,
EVI2A, H1-2, PLOD2, VSIG4, NRCAM, MEF2C, ZEB2, SUPV3L1, SLC2A5, DPYD, H2AC6, ADGRG6, ABCG2, VTCN1, PDGFRA, PFKL, VLDLR, TP53I3, KRT6B, GPM6A, F2RL1, DEFB1, MCUB, MT2A, SCRG1,
PROM1, VNN1, PRAME, KRT7, KRT81, SERPINB2, MCTP1, LINC00623, CASP10, IFI6, SDC1, RHOBTB1, MX2, BLTP2, ELK3, PLK1, HSPA1A, CLTB, EDN3, GNG11, RIGI, UCHL1, PLK2, ANXA1, CD38,
KRT5, TIMM22, CRYAB, CXCL8, IFIT3, MMRN1, AOX1, DKK1, ARL2, COL11A1, WASHC4, VPS37B, USP9Y, NAV3, RHCG, GUCY1A1, ACKR3, GJA1, TFEC, QKI, SLC1A1, LGALS13, CCNA2, EIF3G, HSPA2,
SLC7A7, DOK5, GIMAP6, KRT14, EFHD1, RSAD2, CSRP2, ZFP36L2, H2BC5, IFI44, RELB, PMP2, COMT, GAP43, RB1, PARP12, BMP6, RND3, UPP1, PTGER4, TNFAIP2, PUF60, CCR2, CD34, MKKS,
JUNB, IFT20, GSTM3, GULP1, ATF3, SGCE, GLDC, RNASE1, THEMIS2, SP110, ADAMTS1, CXCL5, CALB1, BST2, S100A12, TNFAIP1, TEK, PRDX4, KRT6A, TNNT1, CRNN, KLF2, TSPO, FOXG1, RARRES1,
ACAT1, LPIN1, MS4A6A, ANOS1, GATM, IFI35, H1-10, RGS2, FGF1, LACTB2, PEG10, COMMD3, LZTFL1, TNFRSF17, MKNK1, SCN3A, H2BC12, BLNK, ADSL, MS4A4A, PSAP, ERGIC3, MX1, IFIT2, TNNC1,
LRRN3, ALDH3B2, S100A2, ARPC4, MAPKAPK5, PNMA2, PPP1R14B, SUCLG1, HDAC9, PPP2R3C, FXYD5, GFAP, EML3, IFI44L, JUP, F13A1, RCAN1, VPS51, RBKS, SSR2, BMP7, CSF1, TMEM100, MAGEA12, PIEZO1,
FZD6, CYBB, SERPINB6, IFIH1, MSR1, APBB1IP, APRT, ANKRD28, TBXA2R, ATRAID, GIMAP4, XPNPEP2, MSRA, KRT13, TMEM140, GCA, TTTY15, RAB11FIP1, PRKCSH, EPHA2, RAPGEF2, AHCY, PODXL, HSF1, EDEM2,
ME3, MLLT3, SLC39A4, SGK1, SGCB, GMPS, BMI1, PLSCR4, RRAGD, NDRG1, IFIT5, CDCA4, SYNM, CDC42, ICAM2, PFKP, TPD52L1, BHLHE41, GRB7, GBP2, MME, TDO2, SPRR3

Decreased expression (249):
XIC CHP1 SMC1A SIRT3 AZGP1 STK10 MSMB TIMP1 AUTS2 A2M IGFBP2 CCL19 CHKB CYP2B6 SRD5A1 SERPINF1 PPP1R13B CHD9 AKR1C2 TSPAN8 MICAL2 LEF1 CXCL13 CACNA2D2 CXCL9
LGALS3BP CEACAM6 SCNN1A DHCR24 TNS1 EPCAM SORBS2 ETS2 PIP SFTPC ABCC4 ADCY1 CD52 TOX3 COL6A3 CEACAM5 PRUNE2 NEFH TIMP3 HLA-DPA1 TARP PCP4 SORD PITPNC1 TLCD3A
RET ASS1 CLDN3 TFF3 PTGS2 DCLK1 SNAP25 HMGCS2 AGR2 NFATC3 IGFBP5 LTF PCNA AKR1C1 LPP PURA PER3 FASN SLC16A6 SPOCK2 BPIFA1 ARG1 ALDH5A1 HNRNPA3 CFB
LUM NKX3-1 APOD CDH1 SFTPA2 OLFM1 DEGS1 SFTPD LPCAT1 RAB20 TENT4A KCND3 SLC26A2 PTK2 SERPING1 CMTM6 CST7 NELL2 LIMA1 AGT MXRA7 MFAP4 CBX1 SORBS1 SLBP
ATP1A1 NPTN CHD7 MMP9 CD3D CGA KDM6A EXPH5 AOC3 TBC1D8 SFTPB PDZK1 BEX3 RBPMS SOBP RASGRP1 KIF5B MYH10 GCLC CPE MAOA F7 PRKAR1A SERPINE2 SOX9
CSAD LSM5 ABCD3 MCCC2 STK39 WFDC2 USP12P1 GOLM1 PLA2G7 FOXF1 C1S CD8A TRPM4 CDS1 KPNB1 AHCYL2 ID4 MAP7 C3 SCD HACD1 DPYSL3 LYZ CD81 SELENBP1
HACD3 ACSL5 PRDX2 LONP2 PDIA3 XCL1 HP TMT1A FHOD3 SNAI2 ACSL3 SLC6A15 PRKAR2B TBC1D16 WFDC1 MLPH ELL2 ARMCX2 MAGED1 GTF2I CDC42EP4 ZKSCAN1 GNAL FEM1B CELSR1
HLA-DQA1 CLDN4 KPNA3 PTCH1 TGM2 SEPTIN9 KIF14 SCGB1A1 TESC WIPI1 SPARCL1 CEMIP UBA1 NIBAN1 CD74 SEC62 LCP1 RARRES2 SULT1A1 SLC24A3 GPX2 KIAA0513 FNBP1 HLA-B RAPSN
PRKCZ CYP1A1 PAFAH1B1 TBL1X GREB1 TGFBI B4GALT1 CHST2 GNA11 FABP5 CP NUSAP1 EHF IL6ST PAX5 RREB1 EIF1AX RAD23B CTSH ADCY9 CCR7 CES1 JARID2 SETBP1 GZMK
THBS4 AVPI1 SLC39A6 CD27 AMACR GEM SPG11 PPARG AKAP8L ARIH1 DBP AVL9 CALCA SUB1 ADGRG2 SNX7 C4BPA TRAF5 EGR2 NEFM GSE1 CRISPLD2 VAMP1 SMTN
